Mapping Allelome Tissue-Specific Allelic GSE75957 27
Mus musculus, Enrichr library RNAseq Automatic GEO Signatures Mouse

Study: GSE75957
Set type: genes differentially expressed between conditions of a GEO RNA-seq study

Up-regulated or higher (250):
Dchs1, Gng2, Wdr47, St8sia4, Dzip3, Zfp157, Gnao1, Myo9a, Ahi1, Scrn1, Trim2, Gabbr1, Zbtb18, Trank1, Add2, Kalrn, Nmnat2, Dzip1, Nrxn1, Tspyl4, Dynlt1c, Gm42669, Nlgn2, Tmeff1, Plcb1,
Sox4, Syt7, Snhg11, Sp4, Nrxn2, Hmgcs1, Arl4a, Unc5c, Zfp451, Kif21b, Tubb3, Camk2b, Gm37515, Ptprd, Trim37, Tia1, Map2, Sez6l2, Dmd, Ndn, Camk4, Plxna3, Epha4, Mapt, Tmod2,
Arhgap35, Cadm1, Unc13a, Zc2hc1a, Adgrl1, Tuba1a, Map9, Id4, Cask, Stox2, Map1a, Sema3c, Pgm2l1, Smpd3, Ap3b2, Robo2, Gphn, L1cam, Arfgef3, Kif5a, Creb5, Ank2, Ttc3, Gpr161, Slc1a2,
Sorbs2, Pkia, Cop1, Adcy1, Fat4, Epha3, Gria4, Tnik, Mex3a, Cxadr, Epha5, AW551984, Bzw2, Abat, Khdrbs3, D430019H16Rik, Cdh2, Nbea, Dclk2, Atp8a1, Pfn2, C77370, Stmn1, Rundc3a, Ssbp2,
Tcf4, Scn3b, Mllt3, Nrcam, Gas7, Rev3l, Crmp1, Syt11, Rabgap1l, Nsg1, Fry, Zkscan2, Zfp354c, Zfp81, Cyria, Sox11, Kif5c, Tiam2, Spock2, Opcml, Sptbn2, Nsg2, Bicd1, Reep1, Tcaf1,
9330159F19Rik, Nf1, Dpysl2, Kif3c, Aplp1, Calm3, Ppp3ca, Klhl23, Clstn1, Nrep, Tubb2b, Ptn, Map1b, Adgrl3, Tspan13, Mtrnr2l7, Cep170, Elavl3, Hectd2, Rfx3, Robo1, Phip, Celf2, Mcf2l, Enc1,
Gprasp1, Cpa6, Gm21769, Nnat, Mapk8, Gpm6b, Casp3, Apc2, Nav3, Pcdh7, Disp2, Meis2, Rusc1, Arnt2, Pcdh17, Foxp2, Plxna4, Ccdc88a, Aff3, Dclk1, Cd24a, Clmp, Dennd5b, Hap1, Pgap1,
Strbp, Bcl7a, Pcbp4, Zfp266, Gap43, Thra, Reln, Prkar2b, Stmn2, Dbn1, Fzd3, Hdac2, Plppr3, Dpysl3, Dpp10, Lrrn3, Sbk1, Fsd1l, Gm42785, Tmem130, Phf6, Napb, Nfib, Ube3a, Kidins220,
Snn, Inpp5f, Prkar1b, Scd2, Ptbp2, Plxnc1, Cacna2d1, Ptprs, Pak1, Hecw1, Ppm1e, Cpe, Ttr, Mef2c, Rbfox2, Akap6, Pikfyve, Irs1, Zfp704, Cdkl5, Lrrc49, Zeb2, Adam22, Ndrg2, Clasp2,
Gm43960, Ntrk2, Neo1, Vezt, Hdgfl3, Kif1b, Islr2, Fgd4, Neto2, Idh1, Ncam1, Gsdme, Cdh13, Mturn, Ncald, Zfp267, Sacs, Cdk5r1, Dlg4, Scai, Slc1a3, Samd14, Macrod2, Acvr2a, Cacna1e

Down-regulated or lower (250):
2900026A02Rik, Aamp, Adcy7, Adgrf5, Adgrg6, Afap1l2, Ahnak, Alpl, Amot, Ankrd13a, Anxa2, Anxa4, Anxa5, Anxa7, Por, Arhgef1, Arhgef5, Arhgef6, Arid3a, Arpc1b, Ass1, Atp11a, Atp1a1, B4galt1, Bahd1,
Baz2a, Bbx, Bcap31, Bcar3, Bsg, C2cd2, Ca2, Cald1, Cast, Cd151, Cd164, Cd320, Cd9, Cdh1, Cdh3, Cdh5, Cdkn1c, Cds1, Cgnl1, Clic1, Clic4, Cmtm4, Cnn2, Col4a1, Col4a2,
Csrp1, Ctdspl, Ctnna1, Ctsa, Ctsd, Cul4b, Cyb5r3, Ddr1, Dlk1, Dock5, Dock8, Dsc2, Dsg2, Dsp, Ehd4, Eif1, Eif1a, Entpd1, Epas1, Ero1a, Esam, Etl4, Ets2, Ezr, Fabp3,
Fam120a, Fermt2, Flnb, Fn1, Fndc3b, Folr1, Furin, Gata2, Gjb2, Glmp, Gm13340, Gm15542, Gm2a, Gnai2, Gng12, Gns, Gprc5c, H2-D1, Hadh, Hic2, Hsd17b11, Hsd17b4, Hspg2, Igf2, Igf2bp2,
Inf2, Iqgap1, Iqgap2, Itga3, Itga5, Itgb1, Itpkb, Itpripl2, Jade1, Jade3, Jup, Kank1, Khnyn, Kif1c, Klf13, Klf6, Kmt5a, Krt18, Krt7, Krt8, Lama5, Lamb1, Lamb2, Lamc1, Las1l,
Lasp1, Lepr, Lgals1, Lima1, Limd1, Lzts2, Mbnl3, Mef2d, Mgll, Mlec, Morc4, Psap, Mvp, Myadm, Myh9, Myl12a, Myo1c, Myof, Nabp1, Natd1, Ndrg1, Nectin2, Niban2, Nid1, Nrk,
Obsl1, P4hb, Pacsin2, Pakap, Parm1, Parp4, Pdia3, Pecam1, Peg10, Peg3, Phf13, Pip4k2c, Pip5k1a, Plagl1, Plec, Plekha6, Plekha7, Plekhh1, Plin2, Podxl, Ptbp3, Pttg1ip, Pxn, Tns1, Qsox1,
Ralbp1, Rap2c, Rbbp7, Rbms2, Rest, Retsat, Rflnb, Rhoc, Ripor1, Rnd2, Rnf44, Rpl10, Rxra, Septin4, Septin8, Septin9, Serpinh1, Sfmbt2, Shisa5, Shroom4, Sin3b, Slc13a4, Slc16a1, Slc16a3, Slc26a2,
Slc2a1, Slc30a1, Slc38a1, Slc38a4, Slc39a14, Slc3a2, Slc40a1, Slc45a4, Slc4a2, Slc7a1, Slc7a5, Smtn, Snx9, Sparc, Spint2, Sri, Stard8, Stxbp2, Tagln2, Tbrg1, Tcn2, Tdrp, Tfrc, Tgfbr3, Tgm2,
Tinagl1, Tln1, Tmbim1, Tmem123, Tmem150a, Tns2, Tns3, Tor1aip2, Tpcn1, Tpm4, Tspan9, Uaca, Ube2h, Ube2z, Unc5b, Vasp, Vat1, Vcl, Vmp1, Wasf2, Wwc2, Yap1, Zfp568, Zfp655, Zim1
